# LJP006 HS578T 3H-AZD-5438-0.37

Organism: Homo sapiens
Source: Enrichr library LINCS L1000 Chem Pert
Set type: genes differentially expressed after treatment with a drug or compound
Resource: https://clue.io/

Up-regulated or higher (31):
- A2M (alpha-2-macroglobulin)
- ALDH1A3 (aldehyde dehydrogenase 1 family member A3)
- BEX1 (brain expressed X-linked 1)
- BHLHE40 (basic helix-loop-helix family member e40)
- C3 (complement C3)
- CLIC5 (CLIC family member 5)
- COL6A3 (collagen type VI alpha 3 chain)
- CYB561 (cytochrome b561)
- CYB5A (cytochrome b5 type A)
- EIF2S3 (eukaryotic translation initiation factor 2 subunit gamma)
- FASTKD5 (FASTK mitochondrial RNA regulator 5)
- FHL1 (four and a half LIM domains 1)
- GLUD2 (glutamate dehydrogenase 2)
- IFI6 (interferon alpha inducible protein 6)
- ILF3 (interleukin enhancer binding factor 3)
- ITGAV (integrin subunit alpha V)
- LAMB1 (laminin subunit beta 1)
- LAMC1 (laminin subunit gamma 1)
- MMP1 (matrix metallopeptidase 1)
- MUC16 (mucin 16, cell surface associated)
- PIEZO2 (piezo type mechanosensitive ion channel component 2)
- QDPR (quinoid dihydropteridine reductase)
- SEL1L3 (SEL1L family member 3)
- SPON1 (spondin 1)
- STX1A (syntaxin 1A)
- TFPI2 (tissue factor pathway inhibitor 2)
- TPD52 (tumor protein D52)
- TTC3 (tetratricopeptide repeat domain 3)
- TUSC3 (tumor suppressor candidate 3)
- VCAM1 (vascular cell adhesion molecule 1)
- XIST (X inactive specific transcript)

Down-regulated or lower (55):
MTSS1 HSPA1A GADD45B SAP30 CRK HOXB6 CBR3 HERPUD1 TCF7L2 ID3 CD24 SLC15A2 CEBPB DDX3Y SCGB2A2 BTG1 RAD23B SMAD1 CENPA TMT1A CCNB2 VSIG4 ITM2A FCGBP H2AX
CD163 TRD KDM5D CITED2 CCNF SCGB1D2 DDIT4 DDX17 CCNE2 CXCL12 HMOX1 OSR2 C1QB HLA-DQA1 SLC38A2 PSRC1 CCNG2 EIF5 NTRK2 AURKA SMYD2 SATB1 AURKB BTG2 IDI1
RRAS2 JUN MAFB CDKN1A SERPINA1
